PF-3758309
Homo sapiens, Enrichr library Proteomics Drug Atlas 2023

Set type: proteins whose abundance changes after treatment with a compound
Resource: https://www.nature.com/articles/s41587-022-01539-0

Up-regulated or higher (142):
ACO2 ACSM3 ACTB ACTN3 ADCK1 ADIRF ALPK3 AMPD1 AP1S2 APOE ARSB ARSD AXL BCL7C BUD23 C1QTNF3 CARHSP1 CBR1 CCDC158 CCDC66 CCN2 CD63 CDC37 CDK2AP1 CERCAM
CGNL1 CHKB CKM CNTNAP1 COL14A1 COTL1 CPN1 CREBZF CRELD1 CRLF1 CYB5R3 DEDD2 DMTN DNLZ DPP7 DYSF F10 F5 FABP6 FN1 FSIP2 GALT GDF15 GOT2 GSS
GUK1 GUSB H1-0 HBA1 HERC6 HLA-A HLA-B HRH1 INTU JUN KMT2B LAMA5 LAMB3 LCP1 LRPAP1 LRRC49 MAGED1 MERTK MGMT MISP MXRA7 MYDGF MYO15B MZT2A NDRG2
NDUFA11 NME4 NOMO1 NRXN3 PCSK6 PDP2 PIP PKN1 PLEC PLEK PLEKHB1 PLOD3 PPP1R14B PRG4 PSMC1 PTGS1 PTPN21 PTPRD PTPRF PTPRS PYGM QSOX1 RAB40C RCN1 RGL2
RNASE4 SCAP SCMH1 SEL1L3 SELENOK SELENOW SERPING1 SH3TC2 SLC39A4 SLC75A1 SRSF6 SRSF9 STMN2 SUSD2 SYN2 TAGLN TBCB TEX15 THBS2 TIGD5 TIMP3 TKFC TMBIM6 TMEM64 TMPO
TMUB1 TNFAIP8 TP53 TPM2 TSPAN3 TTN UNG VAMP3 VTN WARS2 XIRP1 XRCC5 ZNF503 ZNF646 ZNF664 ZNF692 ZYX

Down-regulated or lower (146):
ABTB1, AMD1, ANKEF1, AREG, ARMC7, ASF1B, ASH1L, ATG4A, ATP5F1E, ATXN7L3B, AURKA, AZIN1, BACH1, BBS10, BTBD1, CAPN15, CARD10, CCDC102A, CCDC112, CCND1, CEBPB, CLIC6, CNOT8, CNTLN, COBL,
COQ10B, CSNK1G3, DEPDC7, DUSP4, DZIP3, ELF3, ENKD1, EREG, EWSR1, FAM86B2, FHL1, FNIP1, FYTTD1, G2E3, GGNBP2, GMNN, GTF3A, HLA-F, IGFBP5, IP6K2, JAG2, KAT6B, KCTD2, KLF3, KLHL21,
KLHL7, LGALSL, LTBR, LUC7L, MCL1, MDM2, MICOS10, MIER3, MIIP, MLPH, MMADHC, MT1E, MT2A, MTMR4, MYH4, NES, NFKBIA, ODC1, OTUB2, OTULINL, PDE4B, PEG10, PER1, PER2, PEX2,
PHLPP1, PJA2, PLEKHB2, PRELID3B, PRKCB, PRKCQ, PRSS23, PRSS8, PSRC1, RAD51, RBAK, RCHY1, RELCH, RESF1, RGS3, RHPN2, RNF13, SESN1, SHQ1, SMIM26, SNX10, SOX4, SPOP, SRD5A3, SREBF1,
STARD5, STK17A, SUPT4H1, SUV39H1, SYF2, SYTL3, TFAP4, TFPI, TGIF1, TIMM17A, TIMM23, TMCO4, TNFRSF12A, TNFRSF21, TOB2, TOPORS, TPGS1, TRIM8, TRPC4AP, TRPM7, TSPAN15, UBE2C, UBE2W, USP20, USP37,
VDR, WDR25, WEE1, ZFAND3, ZFAND5, ZFP36L1, ZFP36L2, ZIC2, ZNF280D, ZNF317, ZNF324, ZNF417, ZNF436, ZNF460, ZNF57, ZNF627, ZNF638, ZNF670, ZNF740, ZNF749, ZNF799
